# CRCGN010_HEPG2_24H:B14

Organism: Homo sapiens
Source: Harmonizome dataset Carcinogenome Chemical Perturbation Carcinogenicity Signatures
Set type: small molecule perturbation
Association: gene-small molecule perturbation associations by differential expression of gene following small molecule perturbation
Measurement: gene expression by L1000 assay

indole 20.1 um perturbation at 24 h in HEPG2 (Carcinogenome)

Increased expression (30):
- P4HTM (prolyl 4-hydroxylase, transmembrane)
- GPER1 (G protein-coupled estrogen receptor 1)
- PPARG (peroxisome proliferator activated receptor gamma)
- CNPY3 (canopy FGF signaling regulator 3)
- KLHL9 (kelch like family member 9)
- STIMATE (STIM activating enhancer)
- HLA-DMA (major histocompatibility complex, class II, DM alpha)
- GPATCH8 (G-patch domain containing 8)
- RPP38 (ribonuclease P/MRP subunit p38)
- ATP11B (ATPase phospholipid transporting 11B (putative))
- ST3GAL5 (ST3 beta-galactoside alpha-2,3-sialyltransferase 5)
- CIAO3 (cytosolic iron-sulfur assembly component 3)
- MVP (major vault protein)
- NR1H2 (nuclear receptor subfamily 1 group H member 2)
- DENND2D (DENN domain containing 2D)
- RELB (RELB proto-oncogene, NF-kB subunit)
- TXNRD1 (thioredoxin reductase 1)
- CCL2 (C-C motif chemokine ligand 2)
- HSPA8 (heat shock protein family A (Hsp70) member 8)
- PPIC (peptidylprolyl isomerase C)
- NOSIP (nitric oxide synthase interacting protein)
- STAT5B (signal transducer and activator of transcription 5B)
- TREM1 (triggering receptor expressed on myeloid cells 1)
- LCN2 (lipocalin 2)
- CYCS (cytochrome c, somatic)
- RPS6KA1 (ribosomal protein S6 kinase A1)
- CHMP6 (charged multivesicular body protein 6)
- STXBP2 (syntaxin binding protein 2)
- SFTPB (surfactant protein B)
- NPDC1 (neural proliferation, differentiation and control 1)

Decreased expression (31):
- LDHD (lactate dehydrogenase D)
- OXA1L (OXA1L mitochondrial inner membrane insertase)
- SLC35F2 (solute carrier family 35 member F2)
- GNAS (GNAS complex locus)
- NGRN (neugrin, neurite outgrowth associated)
- PCNA (proliferating cell nuclear antigen)
- TUBB6 (tubulin beta 6 class V)
- SCAND1 (SCAN domain containing 1)
- RFC2 (replication factor C subunit 2)
- DSG2 (desmoglein 2)
- HMG20B (high mobility group 20B)
- PPP2R3C (protein phosphatase 2 regulatory subunit B''gamma)
- TARBP1 (tRNA guanosine 2 -O-methyltransferase TARBP1)
- GDF15 (growth differentiation factor 15)
- HSD17B11 (hydroxysteroid 17-beta dehydrogenase 11)
- C5 (complement C5)
- TRIB3 (tribbles pseudokinase 3)
- DNMT1 (DNA methyltransferase 1)
- FHL2 (four and a half LIM domains 2)
- ERBB2 (erb-b2 receptor tyrosine kinase 2)
- LSM5 (LSM5 homolog, U6 small nuclear RNA and mRNA degradation associated)
- LRPAP1 (LDL receptor related protein associated protein 1)
- ZNF586 (zinc finger protein 586)
- INTS5 (integrator complex subunit 5)
- ATP6V1D (ATPase H+ transporting V1 subunit D)
- FBXL12 (F-box and leucine rich repeat protein 12)
- DDX3Y (DEAD-box helicase 3 Y-linked)
- USP6NL (USP6 N-terminal like)
- ACTG2 (actin gamma 2, smooth muscle)
- PCYOX1L (prenylcysteine oxidase 1 like)
- POLE2 (DNA polymerase epsilon 2, accessory subunit)
